Gene set: CPD002 PC3 6H-dirithromycin-10.0
Species: Homo sapiens
Database: Enrichr library LINCS L1000 Chem Pert
Set type: genes differentially expressed after treatment with a drug or compound
Resource: https://clue.io/

Up-regulated or higher (51):
ATP6V0A1, LOX, BNIP3, TEX10, OSBPL7, KDM4A, BRCA2, ADCY9, RAP1GAP, INO80B, TXNRD1, ITGA2B, CYTH1, PRKX, YME1L1, MBNL1, AKAP9, GATA3, GMNN, WASHC4, NFIB, DDR2, CDC42, COL4A3, VCL,
CCKBR, NRIP3, ASGR2, BECN1, TM4SF1, KRIT1, CTRB2, MAGOHB, CLCNKB, PGRMC1, GJB3, NPBWR2, IGF2R, PRR16, EPS8, FAM234B, PMP22, RGS9, ATN1, IL6ST, IL16, GNL3L, CALU, APPBP2, DPF2,
LEPR

Down-regulated or lower (52):
ADA, ADRB3, AKT3, AMMECR1, AP1M2, ARPC2, ASCL2, ASS1, ASXL2, ATG9A, BAD, CAPZA2, CCDC33, CCDC40, CCHCR1, CDK10, CEP57, CEP83, CPNE6, CREB3L1, CREBBP, DHRS2, DNAI2, DNASE1L1, DPYD,
DRD3, DTNA, DUSP3, ECEL1, EPHA7, EVA1B, FZD1, GAP43, GFI1B, H4C4, HAT1, HAVCR1, HDC, HLF, HLTF, HMGCS1, NISCH, NTRK2, NUP93, PAK4, PPIG, PRB1, PSMC6, PUM2, RC3H2,
XPNPEP2, ZNF287
